BRD-K23875128_Rho kinase inhibitor III [rockout]_A375_24.0_h_10.0_um
Homo sapiens, Harmonizome dataset LINCS L1000 CMAP Signatures of Differentially Expressed Genes for Small Molecules

Set type: small molecule perturbation
Association: gene-small molecule associations by differential expression of gene following small molecule perturbation
Measurement: gene expression by L1000 assay

Increased expression (42):
ABCC3, ADH1B, ADIRF, AKR1C1, AKR1C2, BTG2, CA12, CA2, CCL8, CDK14, CFB, CFD, CXCL11, DDIT4, DHDDS, EMP1, FABP4, GJA1, GPR37, GSTA1, IFI44L, IFIT1, JADE2, KCNJ2, LAMP3,
MPZL2, MX1, NEBL, NELL2, NPIPB3, NR4A2, NR4A3, PAPSS2, PON3, RGCC, SERPINB9, SH3BGRL, SLC7A7, TFPI2, TNFSF10, TPD52L1, UCHL1

Decreased expression (15):
CCL21, CEMIP2, FABP7, GAD1, GAS7, IGFBP3, KRT14, LAMP5, LMO4, LPIN1, MAGEA12, MBNL2, MOK, MSX1, TPM1
